Experiment: HIF1A KD HUMAN GSE44943 CREEDSID GENE 2234 UP
Species: Homo sapiens
Database: ChEA3 benchmark signatures
Content: genes that go up after a single transcription factor is knocked out, knocked down or overexpressed (GEO study)

Genes (285):
AASS, ABAT, ABCC3, ACSL1, ACSM2A, ACSS1, ACSS3, ACTA1, ACTR3C, ADAM22, ADGRG1, AFP, AGMO, ALDH2, ALDH8A1, AMDHD1, ANKRD13C-DT, ANKRD33, ANXA3, APH1A, AQP3, ARHGAP10, ARPC3, ASS1, ATP2B4,
AUNIP, AZGP1, BEX1, BHLHE40, BHMT, BIRC3, BMAL1, BPIFB2, BTG2, C1S, CADPS2, CASP1, CBX5, CCDC170, CCDC69, CCN1, CD28, CD7, CDH1, CDK6, CDKN1B, CDO1, CES1, CES1P1, CES2,
CFB, CLMN, CLU, CMTM3, COBL, COL2A1, COQ5, COX7C, CREB3L3, CSRP1, CTSE, CYBRD1, CYP3A43, CYP4V2, CYP4Z1, CYP7A1, DHRS3, DIO1, DIPK1C, DKK1, DMKN, DNASE1L1, DPP4, DPYD, DRC4,
DTNA, DUSP16, ECE1, ELOVL7, EML6, ENAH, ERP27, ETNPPL, F13B, FAM111A, FAM131C, FAM184A, FAM234B, FBN1, FBXL21P, FBXO44, FGB, FHIP1A, FHIP2B, FLNA, FST, FSTL3, FURIN, FYN, GBA1LP,
GBP2, GBP3, GCA, GCNT2, GDF15, GDPGP1, GLB1L, GOLGA6B, GOLGA6C, GRB10, GSTA1, GSTA2, GXYLT2, HES1, HHAT, HLA-C, HP, HPR, HPX, HSD17B2, IFIH1, IFT70A, IGFBP1, IL18, IL1R1,
IL1R2, ITIH3, JUN, KCNMB4, KIR3DS1, KLF15, KLRC4-KLRK1, KNG1, KRCC1, KREMEN1, KRR1, KRT85, KRTAP5-4, L3MBTL4, LAMB2, LDLRAD1, LDLRAD4, MCC, MFSD12, MGAT4B, MIR1915HG, MIR21, MLXIPL, MSH5, MSRB3,
MT1A, MT1E, MT1F, MT1G, MT1JP, MT1L, MT1M, MT1X, MT2A, MTARC2, MXD1, MYEF2, MYO1F, NEO1, NMI, NOTUM, NPNT, NR0B2, ODAM, OTUD7B, PAIP2B, PARP14, PARP9, PCDHA11, PCDHA12,
PCDHA6, PCK1, PDE11A, PDGFC, PDLIM3, PECAM1, PEX11B, PGC, PPCS, PPIC, PPP1R14A, PSD3, PSMB9, PWARSN, RAB15, RARRES2, RBMY2EP, RFLNB, RHBG, RHOB, RHOU, RIOX2, RNF19A, RNU1-28P, RNU5A-1,
RNU5B-1, RPPH1, SDC4, SEMA3B, SERINC2, SERPINA3, SERPINE1, SERPING1, SIRPA, SKA2, SLC16A6, SLC1A2, SLC22A3, SLC22A9, SLC25A21, SLC2A8, SLC39A5, SLC6A14, SLCO4C1, SLFN5, SNORA49, SNORD109A, SNORD115-1, SNORD115-12, SNORD115-13,
SNORD115-16, SNORD115-22, SNORD115-26, SNORD115-32, SNORD115-36, SNORD115-39, SNORD115-41, SNORD115-42, SNORD115-43, SNORD116-1, SNORD116-11, SNORD116-13, SNORD116-2, SNORD116-24, SNORD116-28, SNORD116-4, SNORD116-8, SNORD116-9, SNORD64, SOCS2, SPATA20, SPPL2B, SSC4D, STK33, SULT1C2,
SULT2A1, SUSD1, SYNJ2BP, TACC1, TAGLN, TAP1, TAPBP, TBX4, TGFA, THBS1, THTPA, TK2, TLR2, TMEFF1, TMEM208, TMEM74B, TNFRSF12A, TRIM21, TRIM50, TSPAN13, TSPAN7, TSSK6, TTR, TULP3, UBD,
UGT2A3, UGT2B4, YPEL1, YPEL2, ZBED2, ZNF214, ZNF667-AS1, ZNF687, ZP3, ZYX
